# High-Purity Rpad Vast Collection GSE92632 1

Organism: Mus musculus
Source: Enrichr library RNAseq Automatic GEO Signatures Mouse
Set type: genes differentially expressed between conditions of a GEO RNA-seq study

Up-regulated or higher (250):
Zfp217, Ep400, Mlxip, Ap2b1, Crtc3, Prrc2a, Prpf19, H4c16, Atl3, Foxk1, Wnk1, Unc5b, Atxn1, Rad52, Pcgf2, Nav2, H3c1, Dusp4, Mau2, Med1, Insr, Taok2, Gm44976, Sh3d19, Chst11,
Srf, Ccdc6, Arhgef9, Snrnp70, H3c7, Spryd3, Syne3, Ankrd23, Msl2, Tbc1d8b, Wasf2, H2bc3, Mtrnr2l7, Gm12751, Atp1a1, Huwe1, Bnc2, Cdk5rap2, Setd5, H1f1, Chtf8, Pou2f1, Emd, Gm38356, Vgll4,
Map4, Ergic1, H4c6, Scyl2, Pag1, Wdr82, Rad54l2, Msi2, Psat1, H4c8, Sap130, Ngfr, Dpysl3, Ccnd2, Sh3pxd2a, Gm44126, Bltp2, Flnc, Taf15, H4c17, Myh9, Ccdc71, Ehd2, Ncor2, Copg2,
Tatdn2, H1f2, Nfatc2ip, Prrc2c, Bcl6, Tie1, Arf6, Ebf3, Cdkl5, Ptgfrn, Nav1, Hspg2, Midn, Clcf1, Vcan, Nfix, Raly, Oxct2b, Rad23b, Tcf20, Fn1, Ywhaz, Isg20l2, H2bc14, Pakap,
Vapb, Mid1, Kif1c, Limk1, Gli3, Zfp626, Flna, Pon3, Erf, Etf1, Zfyve9, Cd151, Fus, Nol12, Sntb2, Abl2, Dpysl2, H4c12, Synrg, LTO1, Dock8, Ccnd1, Loxl2, Gm12715, Arih1, Ccnt1,
Arhgap39, Qsox1, Hspa4, Rps6ka3, Lsm14b, Srcap, Calm3, Cdkn1b, Creb5, Tulp4, Csnk2a1, Sh3bp2, Slc7a1, Mgat5, Gm42857, Nufip2, Mcu, Ago1, Lrp5, Cdon, H3c3, Zc3h7b, Pafah1b1, Dock7, Zfp101,
Mtss1, Prr14l, H2bc24, H2bc12, Ankrd52, Tnpo1, Zfp865, Mvb12b, Xpr1, Vdac1, Ube2s, Gatad2b, H4c4, Fnbp1l, Polr1a, Pdap1, Neo1, H2bc6, Gm9762, Uxs1, Plppr3, Rbm20, H2bc15, Kmt2d, Dusp10,
Bahd1, Cmip, Gm43097, Col5a1, Nkain1, Klf13, Chd7, Arl6ip5, Zfp652, H2bc8, Flnb, Dhx9, Ptpn11, Daam1, Rtf1, Zxda, H4c1, Zbtb33, Tnrc6b, Prox2, H2bc18, Sema7a, Il6ra, Runx1, Fxr1,
Adnp, Rasal2, 0610030E20Rik, Gm9531, H1f3, Phlpp2, Lrba, Hipk2, Tnpo2, Socs7, Pcdh1, Zfp710, Bcl9l, Gm10233, Bcl7a, Kifc1, Polr2a, Gm28635, Srrm2, Serpine1, Nes, Cbx1, Eif4a-ps4, Setd7, Cdv3,
Grem1, Zfp462, Pgam1-ps2, Luc7l2, Ccny, Wdr91, Max, Irs1, Glul, Samd8, Ubr4, Cdkn1a, Ptk7, Pigt, Amot, Parvb, Pgm2l1, H2bc13, Map4k4, Gm13736, Lrp1, Gm7367, Tet3, Foxo3

Down-regulated or lower (249):
Gm16199, Micos10, Ntpcr, Dnah5, Gpr15lg, BC030500, RP23-422L16.28, Gm10221, Gm15500, Gm14434, Tmem254, GM21967, Muc4, Mien1, Wdr74, Tent5b, Rnf113a1, GM43796, Sh2d1b1, Acyp2, Hba-a2, Tlx2, Efcab6, Mad2l2, Snrpf,
Ift70a1, Pex2, Wrap53, Nog, Gnat2, Gm13230, Kbtbd3, Coa3, Dusp22, Nop56, Ndufaf3, Timm8b, Gm13092, Gm10288, Gm10033, Mlf1, Adat2, Gm27029, Foxp3, Spry3, Rims2, Gm12481, Gm10136, Kif5a, Mrpl34,
2810021J22Rik, Ccdc126, Il2rg, Gm14819, 2810408A11Rik, Timm13, Gm10762, Zfp558, Med29, Ccdc124, Dact1, Cstb, Ift20, Cox7c-ps1, Gm13854, Hey1, Gm6741, Dnah6, Npm1, Nr2c2ap, Romo1, Rida, B3gnt9, Rps8-ps1, Rpl28-ps1,
Mrps21, Clybl, BC022687, Znhit2, Zfp593os, Med12l, Slc33a2, Afp, Alg14, Mrps23, Efcab11, Siah1b, Irak3, Rpl35rt, S100a1, Mblac1, Fancl, Gm13351, Castor1, Rpl4, Myb, Fahd1, Pthlh, Zfp830, Papolb,
Polr2g, B3galt1, Dtnbp1, Dnaja1, Apol10b, Gp1ba, Rpp14, Fmc1, Ndufb3, Unc119, Nhej1, Med11, Tmem256, Srp54a, Jrkl, Fkbpl, Sft2d1rt, Gm4724, Tmem117, Bphl, Mrpl41, Dnajc12, Eola1, AA414768, Pawr,
Potefam3e, AW209491, Magohb, Muc5ac, Neto2, Rnf113a2, Oxld1, Ca2, Tomm7, Erhrt-ps, Itih6, E4f1, Irf5, Purg, Garin1b, mt-Co2, Zfp472, Higd2a, Nthl1, Gm20605, Serpinb6b, Chchd1, Apol9a, Gstm5, Plscr1,
Fbxl15, Btbd8, Ppbp, Btd, Mif4gd, Gm14308, Zfp72, Prr9, Smim11, Psmg4, Polr1h, Dnah9, Zxdb, Dph7, Psmb5, Gch1, Ift70b, Naa38, Raet1d, Slc35f2, Pcgf1, Bcdin3d, Ndufb6, Rps27rt, Gm5989,
1700056E22Rik, Tymp, Cyb561d2, Rnf7, Pde6b, Dalrd3, Map3k15, Chchd5, Krt78, Sybu, Lce1g, Dnah11, Ttc32, Wdr45, Gm1818, Rtp4, Rasl11a, Iftap, Isyna1, Cdk2ap1rt, Wdr87, 2410004B18Rik, Uqcc3, Gm13331, Tagln,
L1td1, Fau, Ankrd37, Ppp4r4, Pam16, Krt10, Lcat, Spin2c, Sem1, Gm45140, Gm14464, GM17535, Tmem106c, GM11518, Satb1, Pheta1, D3Ertd751e, Slc26a10, Apol7e, Spdya, Serp2, Gm45062, Rab3b, Gm21988, Mgl2,
Sap30, S100a13, Alkbh7, Dgkk, Fam177a2, Dync1i1, Dnah7c, Arhgdig, Fam174c, Gm904, Pxmp2, Gm4726, Rufy4, Lsm10, Cmss1, Tmem107, Gm29609, Aldh6a1, Scml2, Mrpl23-ps1, Anp32b, Gm13285, Krt13, BC031181

Study: GSE92632
